Lipids Central Replicative Senescence GSE94280 1
Homo sapiens, Enrichr library RNAseq Automatic GEO Signatures Human

Study: GSE94280
Set type: genes differentially expressed between conditions of a GEO RNA-seq study

Up-regulated or higher (250):
ABCC9, ABLIM1, ABLIM3, AC025335.1, ACVR2A, ADGRB2, ADGRL2, AHR, AKAP12, AKAP6, ALDH5A1, ANK1, ANO3, ANXA1, APBA1, APLP1, ARHGEF9, ARMC9, ARRDC4, ATOSA, ATP2B1, C8orf34, CALD1, CCDC81, CCN2,
CCND1, CCND2, CD36, CDC14A, CDH13, CDH2, CELSR1, CEP78, CERS6, CFI, COL4A5, COL4A6, COL8A1, COMP, CORIN, CREG1, CROT, CX3CR1, CYBRD1, DCBLD2, DGKI, DKK1, DKK3, DLX2, DMD,
DNAJB4, DSP, DUSP5, DUSP6, EFNB2, ELFN2, EPDR1, EPHA5, EREG, EXTL1, FAM169A, FAM171B, FAM43A, FAT1, FGF2, FGFRL1, GADD45A, GALNT5, GJA3, GJA5, GM2A, GNAI1, GNPTG, GPC4, GPLD1,
GPR155, GREM2, HECW2, HOXC10, HOXC11, HOXC13, HOXD10, HOXD11, HSPA4L, ID1, ID3, IDS, IDUA, IFI6, IGFBP3, IL1RAP, INSYN2B, ITFG1, ITGA2, ITGBL1, ITM2B, IVNS1ABP, JAM2, KATNAL1, KCNB1,
KCNC4, KCNH5, KCNJ3, KCNMA1, KCTD16, L1CAM, LAMA2, LEPR, LGMN, LIPH, LOXL4, LPCAT2, LYPD6B, MACIR, MACROD2, MALL, MAP2, MAPRE2, MEGF6, MFAP3L, MFSD1, MGAT5, MKX, MMP16, MMP3,
MOXD1, MPP7, MR1, MYBL1, MYO1D, MYOZ1, MYPN, NALCN, NALF1, NBEA, NCKAP5, NIPAL2, NIPAL3, NMNAT2, NPAS1, NPC2, NR2F1, NRG1, NTRK2, NXPH3, ODAD2, OSBPL10, OTULINL, P4HA3, PADI1,
PAM, PCDH10, PCDHGA7, PCDHGB4, PCSK5, PDE11A, PDE1C, PDE3A, PDE8B, PDGFC, PDZD4, PFKFB2, PGM5, PIK3IP1, PIK3R3, PLA2G12A, PLAT, PLCB4, PLEKHA1, PLEKHH2, PLXNA3, PPM1H, PRAG1, PRDM1, PRDX6,
PREPL, PREX2, PRNP, PRSS23, PTCHD4, PTPRK, PTX3, RAB27B, RAB6B, RASSF2, RGMB, RGS4, RGS7BP, RHOJ, RND3, ROBO2, RP11-295K3.1, RUNDC3B, RXFP1, SAMD12, SAMD9, SAMD9L, SBSPON, SCD5, SCUBE3,
SEMA3A, SEMA3C, SEMA3D, SEMA6A, SEMA6D, SERPINB2, SERPINE1, SH3BGRL2, SH3GL2, SIPA1L2, SLC14A1, SLC38A11, SLC43A2, SLC6A17, SLC9A7, SLITRK1, SLITRK6, SMPD1, SMURF2, SPATA18, SPDL1, SPRY2, SSTR1, STAC, SYPL2,
SYT1, TBC1D19, TEX2, TGFB2, TIPARP, TLCD4, TLE4, TMEM59, TMTC1, TNFRSF10D, TNFSF18, TRPC6, TSPAN13, TSPYL1, TSPYL2, TUSC3, TXNIP, UACA, USP53, VIT, WFDC1, WLS, XYLT1, ZMAT3, ZNF483

Down-regulated or lower (250):
ETS1 RHOBTB3 MTSS2 CCNA2 GFRA1 TENM3 ADARB1 LMCD1 KCNJ2 CDA CA12 PC LRIG1 DCHS1 CEMIP ALDH1A1 ACAN SFRP1 WNT2B MFAP2 C1orf21 ASPM ABHD17C MAMDC2 KRT19
NNMT BCL3 PRRX1 RASL11A NRP2 GXYLT2 TM4SF1 LOC102724560 PTTG1 KRT7 LIN7A GLI3 SERPINF1 OLFML3 NID1 IKBKE NFYB TPX2 DLGAP5 AVPI1 IQGAP3 HEG1 CRYBG1 ZNF22 KIF26B
EMP2 MXRA5 PRC1 SOCS3 ITGB3 TBX4 ARNT2 MARCKSL1 PEAR1 SPESP1 CENPF MDK FOXM1 LIPA FAM20A PPP1R12B CDH6 ARHGAP28 SCARA3 ALX4 CTHRC1 CXCL12 EIF4EBP1 MCAM FHOD3
HMMR TK1 CKAP2L EFS CCNI UCP2 TMEM65 PTMA ADAMTSL1 STEAP3 ANLN MME KLF9 H3C2 CCBE1 ITPRIP LIFR ARLN TMPO TMEM119 ARL4C KCTD15 KIAA1217 H1-5 DEK
HNRNPD H1-3 IL6 GGT5 CHST11 PDLIM1 BUB1 CCNB1 MGP A2M RARB KCNK2 C1orf115 TFPI2 FAM20C EPHA4 PTK2B PLEKHO1 VAT1L PDE4D ERAP1 CPNE2 KCTD12 CDC42EP3 ICAM1
KREMEN1 RAB3D METRNL FADS2 TNC SERTAD4 SKP2 PITPNC1 KCND3 SSX2IP COLEC12 JDP2 B3GALT2 ARHGAP17 SNTB1 CPM PTPRQ CEP55 EMILIN2 EPHB4 DEPP1 DENND2A CDH4 H2AC17 PLXNC1
LBH ST3GAL1 RACGAP1 LRRC8C KCNK6 HMOX1 LZTS1 LMNB1 MATN2 CHEK1 HNMT IGF2 ALDH2 PCK2 GDF6 GEM MTHFD2 CBS MASP1 RPS6KA2 ATP2A2 BUB1B CSF1 RRM2 SEPTIN6
IL1R1 NSD2 RAB27A CNTN3 KRT18 ADGRG6 SOCS2 JAK3 TCF7L1 FBN2 LAPTM4B ADAMTS7 ZNF281 SLCO2A1 FOXE1 TYMP NCAPG FST FAM167A STXBP6 FMNL1 SLC1A4 STK32B ACTG2 CDC20
NDN SHANK2 PCDH7 KIF20A ADCY7 GDF5 CEBPD IGF2BP3 PIM1 TRIM59 LDLR H4C14 NQO1 SOX11 MKI67 IFI16 ENPP2 SPSB1 UBA7 IGF2BP1 NID2 TOP2A RPSA FHL3 ARHGAP26
SH2D4A CPXM2 HMGB2 MEST CDKN2C MOCOS DHRS3 TLE3 TMTC2 EPB41L3 KIT C3 BASP1 KIF14 COL5A3 TGFB1I1 CHN1 GCNT1 BIRC5 FGF7 TNS2 MCTP2 ARHGAP11A ENPP1 DAPK2
